Perturbed factor: NR2F2 (DataSet_01_89)
Species: Homo sapiens
Database: KnockTF
Method: differential expression after knockdown or knockout of a transcription factor or cofactor; direction is not given

Most changed genes, in the source's order (500):
TIGD3, NLRP4, SERPINE1, LBH, NR2F2, CDX1, LOC100294362, PLD6, TBX15, CRYBB3, TCIM, CIB4, MYO18B, CHAT, FLJ13224, CYP1A1, LOC441454, DYNLT5, TCN1, ALDH16A1, RANBP3L, SCG5, FAM167A-AS1, KIR3DL3, CYP2A13,
FAM151A, LRRC36, CFHR5, CTCFL, CFAP97D1, HGFAC, ZBTB32, CNIH2, INS, POU4F3, FAM170A, CLECL1, MGAM, LRRN1, ANKRD30A, FAM9C, RND1, CCDC140, VIT, NPW, CD14, DLX6-AS1, RNASE2, SPP2, FUT5,
RXFP3, LOC100499194, CLEC10A, VTCN1, LOC100129620, UROC1, SPOCD1, LRRC8C-DT, DMRTB1, RNASE11, PDE1C, ELOA2, CXXC4, DEPDC1, SLC39A6, TGM3, ARMC3, WNT8B, ZNF367, GNB4, MIR17HG, ANKRD31, AVPR1B, KRTAP3-1, THSD7B,
POMC, SPATA46, CYP27C1, CLIC3, GALNTL5, CSF3, KRT33A, UGT2B17, LDHAL6A, TTC36, GINS2, SGIP1, UCA1, TMEM179, RAB4B, CPB2, ARHGAP11A, CRCT1, CCDC83, ENDOU, KCNK2, PRR16, PLA2G2D, GTSF1, CDH20,
EYS, DTL, C10orf71, ANKRD55, PHTF2, ZNF461, MEOX1, CDC6, CTSW, MAMDC4, LINC01587, GJD2, SCN10A, SLC6A1, PRRX2, EMX2OS, ITIH3, GGTLC2, DYNLRB2, ADGRD2, HPSE2, NCAPH, TMEM26, MYL9, SLC36A4,
TAS2R16, FGF20, IL26, IGFBP3, FNDC3B, EXO1, STK38L, CHST6, RRN3P2, MSI1, DKK4, CCDC50, GZMA, POLE2, C9orf152, ISX, ID3, FOXA2, FAABTP, HMGB2, GALNT7, SKA1, GALR2, CENPM, NUF2,
SYCN, HJURP, PCARE, CCR5, TGM7, SOX8, LTF, NEU2, AEBP1, COLCA1, MYL1, SLC30A7, MRGPRX2, ALDH1A1, CLDN14, RSPO1, VGLL3, SCUBE1, KCNA7, RPL36A, KRT16, CCL1, SCARNA17, NLRP9, PLA1A,
SKAP1, RDH16, ESM1, LOC100128164, DDX43, SBK1, TMCC3, CNN1, GJB6, CST2, SRSF12, RHBDL1, DSCR8, DDX4, EPPK1, FANK1, CMTM1, TSSK1B, IL20RA, ASF1B, TAF9B, SPARC, CNTN3, H3C11, FAM43B,
LRRC19, RNF5, SMC1B, MMP21, ACTL6B, TSPAN8, ITGB3, SKA2, HFM1, ERCC6L, PRDM13, MIR646HG, CHIA, EYA2, C11orf16, SI, CRISP3, SMAD7, CLDN11, LGALS12, TTK, GADL1, DLEU7, PYGM, DIO3,
CDC45, TSLIG3A, PROC, ATP6V1G3, GC, TIPE3, ANP32E, RAD51AP1, IL7, JUNB, ZNF572, TAAR8, TIFAB, DCST1, AKR1C4, HS3ST6, IL23R, CXCL5, SPC25, S100Z, CCNA2, BTBD18, TDO2, SAXO2, MGC27382,
ASB2, TOX2, SLC22A13, NRG3, CDCA3, TPSD1, DUSP26, NUPR1, DBIL5P2, CRP, E2F8, GNMT, LY6D, PAQR3, MYO3B, GNAT2, CDCA5, LOC284798, CES1P1, ECEL1, LTBP1, HCRTR1, CA5A, GYS2, SLN,
ATXN8OS, MCM10, HTR3C, DHFR, ADAMTS15, BUB1B, LRFN2, MAMDC2, CLCA1, SMCP, SACK1D, RRM2, EMX1, CYP11A1, YOD1, TNN, KCNIP1, COL17A1, LIFR, ROR1, SH3BP4, SUN3, PROK2, TACC3, LRTM2,
PODXL, AREG, CDK6, CRACR2B, GRIK4, POU6F2, SLC39A12, SUDS3, CRYGN, CKAP2L, TPSB2, WWTR1, CDCA7, POM121L12, PRC1, NXPH1, PAEP, LRP1B, PLA2G1B, CDK1, ODAPH, NTRK1, PLAT, NDC80, ZBTB41,
COL19A1, OPRD1, VRK1, SEPTIN4, LOC100128288, CLVS2, TNNC2, CLC, CSH1, CDK14, ATAD2, AANAT, STYK1, OR5K1, KRT82, TK1, CELA2B, NCAPG, FOLH1, ZNF556, INSM2, CDH5, SCNN1B, CXCL10, VWC2,
B3GNT8, KIAA0040, MEGF6, DSCC1, LRIT1, PDE6G, CD33, THBS2, LRRC31, BTN1A1, CAMK1D, ADAM12, ZNF517, CES5A, ID1, PALM2AKAP2, C1S, KIF23, RDH10, ARMH4, LOC401052, PIERCE1, PCDHA2, CARD11, PRTFDC1,
PDE3B, CALHM3, DPPA4, PHLDA3, RPL3L, CRIPAK, RASGRP1, GPR61, MYOG, PCSK9, GABARAPL3, PPP1R16B, CAGE1, BTF3P11, NKAIN3, NUSAP1, ADORA2B, SPACA1, SNX32, CFAP276, CLDN5, OCA2, CENPA, LBR, NLRP11,
UGT2B4, CD3D, ZYG11A, TMEM109, AURKB, LY6K, GPR31, FGFBP1, FAM169BP, HEY1, MND1, PHOX2B, AHNAK2, STC1, TYRO3P, PLEKHA4, ACTA1, CXCR2, GEN1, SKA3, MELK, TSPAN2, H2BC3, SFTA2, NOX3,
RAPGEFL1, CKAP2, TSTD2, DNAI2, WDHD1, PLA2G2E, CENPW, TES, C5AR1, DPY19L1P1, SEC14L2, CRABP2, PPY, SLURP1, SPC24, DGKI, KRT19P2, LY9, ECT2, LAMP3, GINS1, MECOM, VASH2, RSPH1, IQCN,
BFSP2, SPAG5, TEX101, ITPRIPL1, TEX56P, MCM3, CLTB, MCM5, PPTC7, KIF14, CCNJ, DSTYK, HSD17B2, ABCB10, OSBPL1A, LINC02870, CRNN, PIMREG, SPATA31H1, DLX5, ACY1, LOC100131496, ALLC, LY6S-AS1, NF2,
KCNA3, ZG16, SMCO1, IGF2BP1, HCK, LOC100288123, TLX3, NCKAP5, CHST2, CTSE, TOP2A, RAD51, CTSF, LGSN, AXL, FXYD4, HGC6.3, ARHGEF17, SYN3, PFKFB2, GAL3ST1, DAZL, ANKRD13B, IYD, BPESC1
